Organism: Mus musculus (genes given as human orthologs)
Source: ChEA3 benchmark signatures
Content: genes that go up after a single transcription factor is knocked out, knocked down or overexpressed (GEO study)

Genes (346):
RHOU, SEC16A, EFS, SYT4, EBI3, B2M, HERPUD1, PRICKLE1, POU3F1, HMX1, CLDN7, HTR5BP, RNF103, TMEM123, SESN2, GDAP1L1, WDR81, SERPINE1, ENO3, ACTA2, HSPA1B, GSTM3, TXNRD1, SFRP2, FJX1,
SLC7A7, OVOL2, EPPK1, FETUB, GPX8, AP1M2, RNF157, HSPB8, IL17B, LGALS1, ANXA1, CLDN6, IRGM, PML, WLS, H1-0, CCN1, CHST11, TPM1, LEFTY1, WDR1, TUBB6, TMEM47, COL18A1, DNMT3B,
PMP22, MYH6, CTH, MEST, FBLN1, PROM1, AJUBA, KRT18, FNDC4, CEBPB, DAZAP2, GRB10, SFMBT2, QSER1, INTS6, PKDCC, ALK, SGCE, A4GALT, RLIM, PDZK1, MLF1, LCORL, CDH3, DNMT3A,
TGFB2, SLC27A2, FLNC, PACS1, COCH, NSMAF, PLK3, EMB, KLHL13, CTSA, UNC5B, RCBTB2, TPM4, ATF3, H2BC27P, PDPN, CLN6, GRAMD2B, RAI1, PSMB8, GSTT2, CDA, NAP1L2, LOXL1, SLAMF9,
REM2, SEL1L3, PIM1, SOX11, SNTA1, TRIB3, CDKN1C, CACHD1, DLL3, LPL, CRLF1, RUNX1T1, TNFRSF12A, CXCL10, LYSMD2, ALDH1B1, LGALS3, ANXA3, DDX4, NUPR1, NRK, ARTN, NEUROD1, CHIC1, GCH1,
PDLIM7, FIGN, ACTA1, PBX3, SPIB, CACNB3, PMEL, MACF1, SUCO, LPAR4, HS6ST2, DIDO1, CNOT12, AARS1, NNT, MED12L, NBEA, DDIT4, HSPA1A, SARS1, GBP7, MYO10, CRMP1, SOS2, RHBDD1,
GAP43, PIM2, HMOX1, HESX1, PINK1, FZD2, GNE, RHPN2, RAB15, GBP3, INA, ZMYND8, PHLDB2, NMI, KLHL5, FGFR2, ATP12A, CPEB1, PHLDA2, GNAT2, ERAP1, DMKN, TULP4, GYG1, SLC39A8,
DRC1, PSAT1, TMEM53, SCARB2, CNPPD1, JUN, RELB, ESRP1, CPEB2, CDH10, LARP1, PLS3, LRP2, GAD1, H3C7, ENPP2, ID1, DPPA3, KAZN, ARL4C, GNA14, TRIO, PPP1R10, MTA1, SEC24D,
MAL2, PLA1A, SAMD4A, MMD, TFAP2C, STBD1, MAP3K5, JUND, EIF4G3, PRSS23, LIMA1, SIX1, NT5DC2, RASSF5, NMT2, GPT2, ETS1, PLAC8, SESN3, RGS17, NRP2, CDC50B, MAP1B, TJP3, SASH1,
PEG3, GRINA, USP25, DYNC1H1, SLC40A1, PLEKHH1, CHD7, WDFY3, BMP8B, LMO7, ITIH5, IRS1, BBX, BRWD3, HPS3, GADD45A, GPC1, GSTT1, ENPP3, KLF7, S100A13, GPC4, NAV2, DTX1, FKBP10,
SLC12A8, F3, SALL2, RBMS2, SEMA3E, POF1B, AQP3, BSPRY, CHAC1, PCBP4, MMEL1, FAHD1, EEA1, TAGLN, ID2, LAMA3, RNF128, PLA2G5, MGA, ARHGEF16, KLC3, IFI30, RHOB, SYCP3, MID1IP1,
DDX25, SP5, IGF2BP1, MVP, MYB, DDIT3, PYCR1, SOAT1, GRHL1, CKB, PLA2G7, TTPA, RAD51C, IGFBPL1, SERPINH1, DST, HMGXB4, MYL9, MAPK12, PLAT, LAMB1, PLVAP, MTCH1, HMGN5, HMGA2,
KCNK1, GLIPR2, GBP2, LTB, AMACR, SHANK3, NAB2, IRS2, FGF13, FGFBP1, HEXA, TEX15, TRIP6, SKIL, CDH2, RNF10, SPTA1, PATJ, NREP, GSTM2, GALNT7, CNN1, CNN2, CASK, LAD1,
CD109, PTGS2, TMEM63A, KIF21A, TDRD7, CRADD, LRRC8C, EPCAM, IGFBP3, TMEM54, THBS1, BCDIN3D, IMPACT, IGF2R, IGF2, APC, APP, MADCAM1, KRT8, GAA, TTN

Experiment: ARID3A OE MOUSE GSE56853 CREEDSID GENE 1338 UP
